# Lin28 Let-7 Caudal Body GSE123193 2

Organism: Mus musculus
Source: Enrichr library RNAseq Automatic GEO Signatures Mouse
Set type: genes differentially expressed between conditions of a GEO RNA-seq study

Up-regulated or higher (250):
Tmem98, Fxyd6, Atp1a2, Gm12411, Deup1, Pnp, Lin28b, Pld4, Upk3a, Alox12, Dact1, Cmpk2, Epor, Arrb1, Ccdc80, Cdx1, Cbfa2t3, Gm15387, Tspan32, Hmbs, Insig1, Npffr1, Haus4, Sox17, Arid3b,
Efna3, Pappa, Klf1, Pold3, Slc47a1, Madcam1, Gpr146, Hmgcr, Spns2, Acss1, Slc16a6, Rasgrp2, Rbm38, Gpx1, Raph1, Cldn13, Gm12928, Itgb2l, Mri1, Ermap, Klhl5, Gm12070, Mogat2, Prex2, Kcnn4,
9130401M01Rik, Ltc4s, Hba-x, Pop1, Pkhd1l1, Sod3, Sema4c, Runx1t1, Pou4f3, Tspan33, Slc25a45, Tnk2, Xk, Tubb6, Xkr4, Gm14308, Pnpo, Adra2b, Epb42, Ache, Stmn2, Treml1, Sptb, Pecam1, Rragd,
Chrnb4, Ciz1, Ccdc92b, Frmd8, Pde10a, Adgrd1, Fbl-ps2, Lhfpl2, Hemgn, H4c9, Nfe2, Cyp51, Hbq1b, Grid1, Cdx4, Slc25a37, Fads2, Rec8, AW822252, Sqle, Fgfrl1, Ca8, Ppp1ccb, Ccm2, Vtn,
Fam177a, Ccne1, Trim10, Sms-ps, Plekho1, Hmga1, Fhod3, Greb1l, Col15a1, Col26a1, Pcp4, Hk3, E2f2, Mvb12b, Sla, Tubb1, F2rl3, Pklr, Slc35d3, Golm1, Nav1, Crabp1, Ier2, Chpt1, Myocd,
Fam131b, Arsi, Ackr1, Ca4, Spta1, Gramd2b, Gmpr, Arnt2, Fhl3, Comt, Hhex, Csf2rb, Nrgn, Plbd2, Ank1, Emilin2, Slc39a8, Tmc8, Syt13, Lmx1a, Tmod1, Abi2, Hes5, Meox1, Gm19087,
Dock10, Micall2, Fermt3, Gm3468, Crmp1, Prr5, Dapk2, Tgfb1, Grap2, Jun, Cx3cr1, Ramp2, Msc, F2rl2, Fam149a, Edn3, Pde6a, Dhrs11, Acp5, Hbb-bh1, Fgd5, Gfi1b, Art1, Mfng, Syt15,
Slc43a1, Odc1, Bcl2l12, Lars2, Hspa12b, Ptp4a3, Cecr2, Ctnnd2, Pip4k2a, Slfn14, Sdc3, Ntn1, Oas1a, Nudt6, Add2, Thsd1, Gm15515, Lyl1, Gm5622, Traf4, Elmo2, Tbata, Chn1, Gja5, Grin2c,
H3c15, Bysl, Tcf15, D830030K20Rik, Cd248, Gypc, Uba7, Kel, Stom, Clu, Ikzf1, Nkain1, Slc4a1, Mief2, Mfap4, Itgb3, Srxn1, Tnfrsf14, Zfp536, Lrrfip2, Dmtn, Gclm, Hmgn2-ps1, Ctla2b, Slc20a1,
Gm12537, Add3, Inhca, Aldh1a2, Gch1, Rbm44, Mpl, RP23-296K6.1, Itga2b, Litaf, Fignl2, Rhd, Rhou, Zfpm1, Nos3, Myo7a, Lss, Slc19a1, Foxl1, Plekhh1, H2bc7, Trp53i11, Tubb4a, Nherf1, Rhag

Down-regulated or lower (250):
Wls, Zfp458, Mitd1, Zfhx3, Sgip1, Tuba1c, Golgb1, Tpbg, Bbs12, Chd2, Slc16a12, Emp2, Spats2l, Mical2, GM9864, BC005561, Grk3, Ryr1, Tmem53, Gm14130, Bltp1, Eif2s3y, Syne2, Gm6136, Ufl1,
Cacna1d, Abat, 6430571L13Rik, Gprasp2, Cpxm2, 6820431F20Rik, Gm4994, Dgka, Selenbp1, Npr3, Cadps2, Gm20589, Tenm1, Sack1f, Gm37601, Lax1, Uty, Scn2b, Kremen1, Ddx3y, Col7a1, Cbx4, Rnaset2a, Lpin2, Sardh,
Gm21992, Slc38a6, Cpne3, Mturn, S100a1, Lrrn3, Iqgap1, Gm7206, Ifi203, Egfr, Mapda, Gm10705, Cavin1, Csrp2, Six5, Chl1, Cav1, Zfp87, Kdelr3, Cyria, Mtrnr2l7, Cybrd1, Zfp78, Utrn, Emp1,
Bod1l, Rprm, Chm, Fam181a, Gpr176, Dzank1, Dbx2, Mdfic, Sidt1, Nrn1, Zfp873, Id3, Aspm, Pdzrn4, Mettl26, Pgcka1, Gm4724, Cep290, Zbtb20, Mttp, Abhd18, Rpgrip1l, Gfra1, Zfp292, Sned1,
Sgpp2, Sdk1, Abca5, Lrba, Atp6-ps, Elf1, Pcsk4, Ccdc28a, Vwa5a, Nav2, Acad11, Asb3, Rida, Gm10171, Maf, Aldh6a1, Cbr1b, Sell, mt-Co3, Gm20449, Slfn9, Ndrg2, Serpina3h, mt-Nd2, Cdh6,
Susd5, Slc35f3, Ahnak, Itgb6, Hs3st1, Lmbr1, Zfp960, Adamts5, Dlx5, Dlec1, Agl, Agrn, Wdr31, Zfp759, Btnl9, Zfp14, Astn2, Timp3, Cryz, Tsacc, Ank2, Col4a6, Arhgef18, Gm13340, Erdr1x,
Slc5a1, Pdk1, Gm14584, Fgl2, mt-Nd5, H2ac14-ps, Teddm1b, Sec61g, St3gal6, Fgfr3, Lgals3, Nr3c1, Kdm5d, Scg5, Rnf152, Tmem176b, Pdgfc, Mtus1, Adgrv1, Il17f, Eid1, Tent5b, Kif13b, Col4a5, Gm11620,
Steap1, Tshz1, Gm5075, Cdon, Ankrd24, Rad9b, Fat4, Cetn3, Map1b, Tshr, Oasl1, Steap2, Ppfia2, Mlph, Gm5776, Cdkn1b, Zfp654, Pigf, Rps12, Dync2h1, Gm43471, Chd6, Nme3, Nfib, Rnf43,
Med21, Noct, Ptpn13, Itgav, Rnf144b, Arid5b, Fmo1, Lekr1, Plec, Pus3, Gm13680, Selenbp2, Morc4, Terb1, Kif20b, Rbpj-ps3, Uchl4, Nab2, Myh9, Gm27029, Zfp54, Mpc1, Gm9843, Pnpla3, Zfp760,
Slc14a2, Ppm1l, Evx2, Gm45140, Ptgdr, Slc2a12, Aqp7, Zbed6, Bmp4, Ttc9, Gdf10, Polr2k, Lysmd2, Mpzl2, Spata31f1b, Gm9726, Phyhipl, Gm44790, Extl1, Gm8213, Serf1, Psd3, Gm3558, Gm4149, Fam181b

Study: GSE123193
